Organism: Homo sapiens
Source: Enrichr library LINCS L1000 Chem Pert
Set type: genes differentially expressed after treatment with a drug or compound
Resource: https://clue.io/

Up-regulated or higher (111):
AASS, ADA, ADH5, AGER, AKAP13, AKAP8L, AKAP9, ANGPTL4, APOOL, ARL6IP4, AURKA, BAD, BRD3OS, BTD, C11orf71, C2orf68, C2orf72, CAPN10, CASP6, CCDC59, CCKBR, CCND2, CENPC, CHD8, CHRNA4,
CILP, CLCN4, CLCNKB, COL4A3, COX7A2, CPNE3, CRYGB, DICER1, DMAC2, DTNA, DTX2, DYNC1LI2, EFR3B, EML3, EN1, EPS15, FGA, GAPDH, GJB3, GYG2, HAVCR1, HNRNPA3, HSPG2, HTR5A, IFT81,
IL16, IL22RA1, INVS, IPO9, ITGA2, ITPR1, JUN, KIR3DL1, KLF9, LRP3, LRPAP1, LY75, MAPRE3, MPP3, NOX4, NPEPL1, NR0B1, NR0B2, NR4A3, NREP, NRF1, NRG1, ODR4, OGFOD1, OR10J1,
P4HA2, PAGR1, PARD3, PHGDH, PKLR, PLCE1, PMVK, PPP1R7, PRCP, PROM1, PRUNE1, PTGES3, PTK2B, PTMA, PYGL, RAB11FIP2, REEP4, RNF34, RPA1, RREB1, SYNRG, TAF4, TBC1D1, TJAP1, TM9SF1,
TMPRSS3, TRAK2, ULK2, WASHC3, ZNF132, ZNF493, ZNF783, ZNF79, ZNHIT2, ZNHIT3, ZNHIT6

Down-regulated or lower (73):
HTRA1 ACHE WDR26 NMT1 CARTPT HSD17B12 TBPL1 AIMP2 ATXN7L1 ATP5MG ARID3B CHEK1 AP3S2 DDR2 PTPN6 DDX3X NFKB2 PRKAR1B CEACAM1 AKR1C1 CDK6 EML3 PAX8 CRYZ HDLBP
FUBP1 CIB2 CDT1 RFX5 CENPM CCDC81 EHD1 TIMM9 GPATCH8 RTN2 HOXA11 CA6 FKBP1A HMBS KDSR NOP14-AS1 CYP3A43 TAF7L FBXO38 CNGB1 PRKAR1A BRF1 ATP6V1D DOCK2 CETN3
CNDP2 DENR ADRB2 DGKA CDK13 CDC34 CSNK1A1 ABCC2 GJB5 CDKN1A GOLPH3L AHNAK PLA2G4A DCAF6 EPHA3 RAP1GAP AGL FKBP4 CHRNG COLGALT2 AKT3 GAA LPGAT1

Gene list: CPC006 RKO 6H-piplartine-10.0
